Set: MCF7 ITSA-1 100NM 24H
Species: Homo sapiens
Database: Enrichr library Sciplex Drug Perturbation Signatures 2025
Set type: genes differentially expressed after treatment with a drug or compound
Resource: https://jaspar.elixir.no/

Up-regulated or higher (497):
LRBA, PFN1, S100A10, ATP1B3, IDH1, UBE4B, PXDN, STARD13, SECISBP2L, CDK8, MARK2, NDUFS5, SCAF11, INTS2, VPS29, PPIB, YWHAB, CSDE1, UBE2B, SFXN2, MGAT5, HSPB1, S100A14, SMC6, P4HB,
JTB, NCOA3, NINJ1, RHOC, HSCB, SHTN1, RNASEK, MECOM, PTBP2, NQO1, CAPN7, BCAP31, NUP155, DNAJC22, ATP6V0D1, SFXN1, VWA8, OSBPL9, LOC112694756, AFF4, RNF115, RECQL5, SPG11, BRD4, TMEM59,
SLC39A14, FUT8, GATAD1, CFAP161, COX4I1, ARL8B, NINL, RHEB, USP39, TM7SF2, TRIM37, SDF4, STRN3, STOM, GORASP2, RFX3, NCOA1, CLDN4, MIB1, BAG4, HDGF, ARHGAP32, ANKRD52, DSTN, PSMA7,
ERG28, MBNL1, AEBP2, COL12A1, RARS2, CHMP1A, DNAJC13, TBC1D2B, PTPN1, ABHD18, ZNF804B, SMARCB1, DENND4C, MCU, CC2D1A, NRG3, TRPM7, ELAPOR1, PUM2, PDE7A, MACF1, FAF2, THEM6, NHSL3, ANAPC4,
RTN3, SLC25A5, VPS13A, SYT1, PLXDC2, SLC20A2, ADAM17, ARIH1, EIF4EBP2, TM7SF3, PCMTD1, MAP2K2, SLC39A6, HECW2, ORAI2, C2CD3, STK4, BLTP2, GGPS1, TTC17, TBCK, DNAJB6, PLCXD3, SFXN5, NT5C2,
CLINT1, PTMS, KRT18, TNRC18, ZFHX3, TMEM64, LTBP1, CAMK2N1, SUCLG1, TMED3, LCOR, PPP1R13B, XBP1, IRAK1, HIPK1, PSMB4, ESR1, AHCYL2, NPNT, MYH14, IARS2, SPTBN2, PCDHB16, ARHGAP5, USP3,
UBAP1, PPDPF, ENOX2, ALCAM, CLDN3, TIAM1, KIAA0319L, KIAA1217, TKT, USP32, NALF1, PALLD, CAMK2G, GPRC5A, KHDC1, KDM5B, PACS1, PSMA3, PDS5B, PERP, VEZF1, NRIP1, FBXO11, ZSWIM6, LGALS12,
MYOF, SELENOI, REPS2, UBA6, TMEM192, NFAT5, ERBB4, ITGAV, CD9, AP2M1, VPS13C, SPPL2A, SLC29A2, TTC3, GRINA, EPB41L1, CTSA, SORT1, RGS6, SPOP, CTNNA3, MSL2, CENATAC, INTS6, BAZ2A,
TGOLN2, UGCG, MAST2, DNAAF9, CENPC, GPHN, SKA2, ATP6V1D, SPOPL, MICAL2, DNMBP, COX6A1, TTC6, ASXL2, MLXIP, TOP2B, PPM1D, CRK, SSR4, TBL1XR1, EEF1A2, PDCD4, NCOA4, NDUFB10, FNDC10,
TXNRD1, KCNJ3, GALNT11, TUBD1, EIF4G3, FAM91A1, LRRC58, LARP1, SHLD2, TRNAU1AP, BAG6, NAA25, MGRN1, EPS15, VTA1, ELP2, LARGE1, MSI2, UBE2Q1, EIF2AK3, RAB1A, LLGL2, KCMF1, ARID2, FBP1,
ZFR, PPP3CA, DEK, GNPNAT1, RHPN2, ACSS2, PKM, CCNI, RCAN2, XIAP, ZNF425, KTN1, FERMT2, PTGES2, ST6GALNAC2, SLC30A5, WDHD1, GPC6, PLEKHA6, VAV3, B3GALNT1, TINCR, MUSK, ELOVL5, CD63,
PPM1H, PTK2, UBE2I, CIZ1, MADD, VGLL4, SLC44A2, MED13, CDH18, SRSF9, PUF60, SF3B1, ROCK1, SERPINA3, GPHRA, FOXP1, MLPH, ATP5IF1, ARFGEF1, UBE2D2, PAN3, SYTL4, LRSAM1, INTS3, DYNC2I2,
PHIP, ARHGEF28, NBEAL1, ATP5F1C, LAPTM4B, FAM120AOS, DENND4A, UGDH, GREB1L, ARHGAP35, ZC2HC1A, KRT8, PRSS8, SLC12A2, GTF3A, SIKE1, DCTN1, PSPH, PGLS, KANK2, TNPO2, CERS6, KRT19, PDZRN3, SMIM44,
RNASE1, LPCAT3, NDUFAB1, ATXN2, EPB41, CAMSAP2, TRAPPC6B, RTN4, SLC25A25, DCDC2, OSBPL8, THSD4, CNNM2, ARHGAP18, SIK3, NHERF1, ADRM1, STC1, RPL35A, NR1H2, HNRNPR, SURF4, ZMIZ1, ABHD17C, KNL1,
AHDC1, FOXK2, PRKCE, NFATC2IP, SLC19A2, ANXA2, SLC38A1, ARHGAP24, DIP2A, PRPF8, OGDH, TANC2, TAB2, SETD2, PTPRA, KIAA1549, SLAIN2, BIRC6, UBL4A, MYL12B, EDC3, CHLSN, ERGIC1, RTF2, NUP214,
KPNA6, CAPNS1, GAPVD1, BCAS3, ATP1B1, MIA3, SUPT6H, LURAP1L, ABTB2, DCTN2, H2AZ1, FAM174B, ELOVL2, LETM1, SDC4, HMGCR, ARMC9, CYB561, TUBGCP4, SETD3, POLK, TRIM33, RALGAPA1, ACTR10, NDUFS8,
PPP1R12B, WDR1, PGP, DHCR7, ABL2, GRHL2, ATOSA, SOS1, MTOR, BOD1, TMC4, PSMD4, IFT140, ZNF516, LRIF1, FBXO28, PHACTR2, VPS8, MACROD2, CCDC83, ISOC2, SLC37A3, CADPS2, CPSF6, SPTSSB,
NECAB1, MRPS15, BRCA2, PIK3R4, CCSER2, NHP2, RPS15, RYK, OTUD7B, ELF3, ETFA, DDI2, GATA3, E2F6, FDFT1, TRERF1, CD151, STARD10, SLC24A3, GALNT6, CLCN4, RPS16, SSR3, MALRD1, SPATS2,
ABHD2, CHFR, SH3GLB2, SCYL2, CTNNA1, ZDHHC14, SLIRP, DNM2, CCSER1, BCAR3, KPNA3, GDE1, PSD3, NAALADL2, CTSD, CHMP2A, PALS1, PI4KB, SLC39A9, CERS4, TRMT2B, SEPTIN6, ACLY, AP4E1, GNGT1,
RAB5B, ROCK2, HNRNPU, ARFGEF2, LTAP1, AKT1, KPNA1, PRDX1, ERO1A, BCL2L2, CERS2, ATP8B1, PRR12, ZER1, TMTC2, TASOR, TRAFD1, HS2ST1, PSMD2, CDKL5, TRIR, GPR137C

Down-regulated or lower (499):
ACAP2 ACBD5 ACOT7 ACTG1 ACTN1 ACTN4 ADAM10 ADAR ADGRG6 ADI1 ADNP AGAP1 AGO2 AHNAK AK1 AKAP9 AMBRA1 ANK3 ANKIB1 ANKRD11 ANKRD28 AP3B1 APBB2 ARB2A AREG
ARFGEF3 ARHGAP11B ARHGAP17 ARHGDIA ARID1B ARID4A ARL15 ARSG ASCC1 ASPM ATAD2 ATP5F1E ATP9A ATXN7L1 ATXN7L3B AVL9 B4GALT1 BABAM2 BASP1 BBX BCAS4 BCL2 BLTP1 BMP7 BPTF
BRAF BRCA1 BRD8 BTBD9 CADM1 CALM1 CAMK1D CAMSAP1 CAPZA1 CAPZB CASP8AP2 CAV1 CBFA2T3 CBX3 CCDC125 CCND1 CCNT1 CDK19 CDK6 CELSR2 CENPF CENPP CKAP5 CLSTN2 CMSS1
CNTRL COBLL1 COMMD10 COX8A CPNE3 CSNK1A1 CTNND2 CYRIB DAAM1 DAND5 DCAF5 DCAF7 DCAKD DDX6 DEGS2 DHX36 DICER1 DIP2C DLC1 DLGAP4 DNAJC2 DNAJC6 DNMT3A DOP1B DSCAM
DSPP DTNA DYNC2H1 DYNLL2 ECE1 ECHDC2 EEF1A1 EEF1B2 EEF2 EEIG1 EEIG2 EHBP1 EIF3A EIF4B EIF4G1 EIF5B ELF2 EMC3 EPC1 EPC2 EPCAM EPHA4 EPHA7 EPN2 ERBB3
EVL EXOC4 EXPH5 FAF1 FAM120A FAM168B FAM193A FBXL18 FLNA FLOT1 FMN1 FN1 FOXK1 FZR1 GABPB1 GABPB2 GAPDH GAREM1 GATAD2B GDI2 GFPT1 GFRA1 GID8 GLE1 GMDS
GNA12 GNAQ GOLGA2 GPATCH2 GREB1 GSE1 GTF2IRD1 GTF2IRD2B GTF3C1 H1-10 H2AX H3-3B HCFC1 HDAC8 HEATR6 HECTD1 HECTD4 HIBADH HIPK2 HIVEP1 HIVEP3 HLA-E HLCS HMCN1 HMGN1
HMMR HNRNPA1 HNRNPA3 HNRNPC HNRNPLL HS3ST3A1 HSP90AA1 IDH2 IFI6 IGF1R ILF3 IMMP2L INF2 INPP4B INSR IQANK1 IQGAP1 ISG15 ITGB1 ITGB4 IVD JARID2 JPT1 KAT6B KAZN
KCNK6 KDM2A KDM5A KHDC4 KHDRBS1 KIF11 KIF4A KMT2C KMT2E KMT5B KRT80 KYNU LATS1 LATS2 LCORL LDLR LGALS3BP LNX2 LRPAP1 LRRFIP1 MACROD1 MAN1A2 MAPK14 MAPKAP1 MARCKSL1
MBTD1 MDN1 MED27 METAP2 METTL2A MIS18BP1 MKI67 MPZL1 MROH1 MRPL13 MRTFA MTA3 MTHFD1L MUC1 MUC16 MYADM MYBL1 MYL6 MYO5A NBAS NCKAP1 NCKAP5 NCOA6 NDUFAF6 NEDD4
NEDD9 NEMF NEO1 NFIB NFX1 NIPBL NONO NPEPPS NPM1 NR2F2 NR6A1 NRCAM NRP1 NSMAF NSMCE2 OGA OPA3 OSBPL1A OST4 PABPC1 PACSIN2 PARD3 PARD3B PAWR PBX3
PCBD2 PCDH7 PCED1B PCNT PDXK PGR PHACTR4 PHF12 PIK3CB PIK3R1 PIP4K2A PLCB1 PMEPA1 PNKD PODXL POLR1A POTEF PPP1CA PPP1R12A PPP2R3C PPP2R5C PPP6R3 PRICKLE2 PRKCA PRKDC
PRKG1 PRKRIP1 PRLR PRR11 PRR14L PRRC2C PTMA PTPRJ PTTG1IP PUM1 RAB14 RAB31 RABGAP1L RACK1 RAD51B RAD51C RASAL2 RASSF3 RBBP4 RBBP6 RBL1 RBM15 RBM39 RBM47 RCOR1
REPS1 RERE RERG RLF RNF103-CHMP3 RNF24 RPL10A RPL12 RPL13A RPL18 RPL23 RPL28 RPL29 RPL30 RPL35 RPL36 RPL36A RPL37A RPL38 RPL4 RPL7A RPL8 RPLP0 RPLP2 RPS12
RPS14 RPS18 RPS2 RPS20 RPS29 RPS3 RPS6 RPS6KA3 RPS6KA5 RPS6KB1 RPS7 RPS8 RPSA RSBN1 RSL1D1 RUNX1 SAMD12 SAMD4A SAPCD2 SCARB2 SCD5 SCLT1 SDK1 SEC31A SEC63
SEMA3B SEMA3C SENP6 SEPTIN9 SERBP1 SERINC3 SERINC5 SERPINA2 SET SETX SFMBT2 SGCG SH3BGRL SHANK2 SIDT1 SIPA1L3 SLC16A6 SLC2A10 SLC31A1 SLC43A2 SLC44A1 SLC4A7 SLC7A2 SLX4IP SMAD3
SMCHD1 SMURF1 SMYD3 SND1 SNRPD2 SPIDR SPSB1 SPTBN1 SREBF1 SRRM2 STAG2 STAT1 STC2 STK24 STX16 SUCLG2 SUCO SULF2 SUPT16H SVIL SYAP1 SYNE2 SYTL2 TAF1 TAMM41
TAX1BP1 TBCD TCF25 TCF7L2 TET2 TFDP2 TFF1 TFRC TGFB2 THOC7 THRAP3 TJP1 TLK2 TLN2 TMEM120B TMEM131 TMEM150C TMEM245 TMEM33 TMOD3 TMSB10 TOM1L2 TOMM20 TOP1 TOP2A
TPD52 TPM4 TPT1 TPX2 TRAM1 TRAPPC9 TRPS1 TSC22D2 TTC19 TTC28 TTF2 TUG1 UBE2E2 UBE2H UBL3 UBN2 UBTF UBXN7 UGGT1 UNK USP14 USP15 USP34 USP8 VCL
VDAC2 VMP1 VPS72 WAPL WASF2 WDR59 WWC1 XPO5 YIPF5 YWHAE YWHAQ YWHAZ ZBTB7A ZC3H14 ZFAND3 ZFP36L2 ZMYND8 ZNF106 ZNF160 ZNF217 ZNF277 ZNF611 ZNF644 ZRANB3
